Organism: Homo sapiens
Source: Harmonizome dataset LINCS L1000 CMAP Signatures of Differentially Expressed Genes for Small Molecules
Set type: small molecule perturbation
Association: gene-small molecule associations by differential expression of gene following small molecule perturbation
Measurement: gene expression by L1000 assay

Increased expression (93):
1060P11.3, ADGRG6, ADH1B, AGR2, AGTR1, AMPD3, ANK3, ANXA3, AOX1, ARMCX1, ARMCX2, ATP9A, AZGP1, BEX3, BMP2, BTG1, C1RL, CD59, CFB, CHI3L1, CHN2, CLU, CXADR, CYBRD1, CYP3A5,
DDX17, DKK3, DNAJC12, DPYD, DUSP4, EGFR, F3, FBN1, FCGBP, FDFT1, FGG, FOXO4, FSTL1, GAA, GNB5, GREM1, GRN, GSDMB, HBP1, HSD17B2, IGF2BP3, IGFBP7, IRS1, IRS2, ITPRID2,
KCNJ2, LAMP2, LDLR, LDOC1, LGALS3BP, LGALS8, LIMCH1, MAFF, MET, MGLL, MLPH, MMD, MT2A, N4BP2L1, NAV2, NEBL, NT5E, ORAI3, P4HTM, PBXIP1, PIK3IP1, PLAAT4, PLPP2, PXDN, RABGAP1L,
RASGRP1, RCBTB2, RIN2, SAT1, SGCE, SH3BGRL, SHANK2, SLC1A1, SLC2A10, SPINK2, SPOCK1, SST, TFPI2, TIPARP, TMC5, TNFSF10, TRAPPC6A, USP6NL

Decreased expression (56):
ANP32E, ASNS, AURKA, BAG2, BCAT1, CCNA2, CCNB2, CCNF, CDC25A, CDH2, CDKN3, CENPA, CENPE, CENPU, CEP55, COL6A1, CRK, CSTA, CTPS1, DHRS2, DLGAP5, DTL, EIF5, FABP7, H2BC8,
HOXC10, IARS1, INPP5F, KPNA2, KRT5, LAMP5, LOXL1, LRRC17, LYZ, MARS1, MCM10, MTHFD2, NCAM1, ODC1, PHGDH, POLE2, POLG2, PPP3R1, PSAT1, PSMD12, PTGDS, RRM2, S100A2, SEPTIN11, SLC47A1,
STC2, TOP2A, TSPAN7, TXNDC9, VRK1, XIST

Gene set: BRD-K52911425_GDC-0941_A549_24_h_1.11_um
